Organism: Homo sapiens
Source: Harmonizome dataset LINCS L1000 CMAP Signatures of Differentially Expressed Genes for Small Molecules
Set type: small molecule perturbation
Association: gene-small molecule associations by differential expression of gene following small molecule perturbation
Measurement: gene expression by L1000 assay

Increased expression (37):
1060P11.3, ABCB6, ABLIM1, AKR1B10, AKR1C1, AKR1C2, AKR1C3, ALDH3A1, BAG3, CCN1, CCN2, CXCL8, CYP1B1, EPHX1, FOSL1, G6PD, GCLM, HMGA1, HMOX1, HSPA1A, JUN, MAT2A, NQO1, PGD, PHLDA2,
POPDC3, RAP1GAP, SERTAD2, SFN, SLC7A11, SOX9, SQSTM1, STX1A, TRIM16, TXNRD1, UCHL1, UGDH

Decreased expression (17):
ARMCX1 C14orf132 IFI16 PXDN GATA2 HCAR3 NPRL2 MEIS2 SPON2 RGS5 TIPARP FILIP1L GPNMB HOPX ADA THBS2 CTSH

Set: BRD-K17497770_-666_HT29_6.0_h_10.0_um
